Cell-essential genes in GB-1
Homo sapiens, BioGRID ORCS

To identify gene hits at an FDR < 0.05, ORCS estimated FDRs for the CERES Avana dataset using customized gold-standard positive and negative sets of genes. The custom positive set included genes essential in at least 90% of cell lines in both the CERES Avana dataset (PMID:29083409) and the 10 lines included in Bertomeu et al. (PMID:29038160). The custom negative set included genes essential in zero cell lines from one of the two datasets and in <=10% of the other dataset.

Cells: GB-1 (Glioblastoma Cell Line)
Setup: Timecourse, 21 Days
Phenotype: cell proliferation
Library: Avana (CRISPRn, knockout, Cas9)
Format: Pool, negative selection
Genes scored: 17670
Analysis: CERES
Hit criterion: Score.2 (FDR) < 0.05
Study: Meyers RM (2017), PMID 29083409

Hits (2124):
RAN, PSMA6, CHAF1B, UTP4, CDC123, POLR2L, PSMB3, RACK1, BUB3, PSMA3, PSMD14, EEF2, DBR1, SNRPD1, SBDS, TUBB, ETF1, TRMT112, CCT3, LYRM4, FARSB, VCP, GINS2, NIP7, RPL12,
PSMA1, ZPR1, PSMB5, AIRIM, HNRNPK, SNRNP200, GTPBP4, RPL37, UTP15, TXNL4A, RPS11, SMU1, MMS22L, SARS1, POLR1C, YARS1, RRM2, CDC45, DYNLRB1, PPWD1, ESPL1, SF3B3, RPS20, IMP4, PAFAH1B1,
MAK16, POLR2I, KPNB1, SS18L2, CDK7, MYC, PSMD7, RPL23, SNAPC5, EIF2S1, PHF5A, RUVBL1, CHEK1, CDCA8, RRM1, TIMM10, CDC23, ZMAT2, PDRG1, TARS1, CDK1, KIF11, LSM2, PSMB6, PRPF19,
RPL4, SNRPF, DTL, THAP1, MED30, TOP2A, BRF2, PRPF31, SAE1, CPSF1, ALDOA, INTS11, RPS6, NCBP2, RPS13, POLR2E, RFC2, KARS1, POLR2J, PELP1, RUVBL2, DDB1, POLR2B, COPB2, CCT4,
SPC24, POLD3, PWP2, SF1, RNGTT, DPAGT1, ATP6V1B2, RFC3, AARS1, RPL18, KIF18A, SNRPB, PCNA, EXOSC8, MASTL, COPA, TBC1D3C, RPLP2, MIS18A, SPOUT1, RBM22, NCAPG, COPB1, WDR43, NEDD8,
CWC22, POLR3A, RPL10A, DONSON, SRBD1, SNRPE, RPL7, POLR3H, RPS9, SNRPD2, PSMA7, RPS16, MARS2, RCC1, SDE2, HSPA9, TUBGCP2, NOP58, PRELID1, XAB2, PSMA4, CIAO3, U2AF2, CIAO1, SF3B4,
POLR3K, ACTL6A, DUT, LTO1, CENPW, PLK1, NDUFS5, WDR75, ANKLE2, DDX49, LRR1, POLE2, SF3B5, RABGGTB, CLNS1A, PSMA5, RPS29, POLR2A, INTS9, XPO1, SYS1, CSNK2B, PSMB4, RPL27, UBTF,
MAD2L2, DTYMK, CDC27, SF3A1, WEE1, GUK1, SRSF2, UBL5, WDR18, SNAPC3, OSGEP, ACTR1A, EIF1AD, WDR74, TCP1, PPP2R1A, WDR1, DHX37, GPN1, LUC7L3, MRPL21, PELO, WDR5, HYOU1, TBCB,
CDIPT, PUF60, NARS1, YARS2, NUP43, MTBP, NUDT21, WDR77, BUD23, SNAPC1, RPL19, RPL9, BUD31, RBM8A, LSM8, NEDD1, NOL10, RPP21, URB1, CENPK, NMD3, CNOT3, TRAPPC3, GGPS1, FBL,
COPG1, ANAPC11, HAUS5, POLR1A, CIAO2B, ERH, POLR3B, PSMA2, RSL24D1, DDX47, RPL24, SRSF7, SNRPA1, WDR12, COPS6, PPP1R12A, DDX55, CKAP5, RPS17, PFDN2, DDX54, RABGGTA, ECT2, SSU72, MRPL43,
MED8, VPS25, FAU, METTL16, ALG11, RPL11, UBE2M, MTREX, MED11, ARL2, SF3A2, DCTN5, DNAJC17, TTC27, CCNA2, CENPN, UBE2N, CTCF, CDT1, NAE1, METTL14, PRPF8, PRPF38A, PRMT1, RCL1,
SEC13, PRC1, TAF1C, RPL8, PSMD4, RPL27A, EARS2, GRB2, EIF3CL, NAA50, LETM1, NFS1, NOP16, WDR82, SFPQ, CDK9, PRORP, RPA1, NOP2, PPP2CA, PMPCA, U2AF1, COPS5, USP5, DYNC1I2,
RPL31, DPH3, BIRC5, CHMP2A, HARS1, GTF3C6, TRIAP1, NUS1, DHX15, MTPAP, FNTB, RRP12, RPL3, SRSF3, SRP14, RPLP0, CHCHD4, BRIX1, BUB1B, SNRPC, ZNHIT2, POLR2D, PPP1R7, TBC1D3H, BYSL,
RPL14, TAF6, TXN, GTF3A, MRPL15, ELP6, RPS14, EXOSC6, SNU13, CPSF4, CDAN1, DAD1, IMP3, NHLRC2, POP5, SNW1, CDC16, KRR1, NELFB, GPN2, FEN1, HEATR1, RPS28, DHDDS, SNAPC2,
HSPA5, LONP1, DDX10, CFAP298, PSMG4, MCM7, WDR55, NUP85, ATP6V0C, CARS1, GINS4, ZBTB11, NDUFS1, SNRNP25, ARIH1, PLK4, DYNC1H1, PMPCB, TUT1, TRAPPC1, RPS25, MRPL57, ISCU, GEMIN5, CLP1,
RPS15A, IARS2, RPS8, CYC1, TINF2, EIF4A3, TRRAP, CDC20, RARS2, TSR1, MCM2, PHB1, NOP10, EIF2B2, SPC25, CCT2, CCND1, RBM25, ELOB, MRPL33, AURKB, ALG2, ORC6, PPA1, NOC4L,
SLC39A7, USP36, RBM14, RPS3, UQCRC2, CRNKL1, SMC2, RAD21, PSMC5, RSL1D1, PFDN6, RACGAP1, NCBP1, INTS3, DDX56, XRCC6, RTCB, POLE, ATP6V1A, RPL13, OIP5, RPL18A, ELP3, MRTO4, LSM7,
PPP4C, CINP, CDC5L, PDCD11, NUP93, POLR1B, NDUFC2, TAMM41, THOC7, EPRS1, EFTUD2, ANAPC4, ECD, NUP133, TANGO6, TRNT1, EXOSC4, ELP5, MMS19, ATP6V1F, PPIL4, TEDC1, MRPS23, FOXD4, YJU2,
SUPT6H, PRMT5, ZNF830, PABPC1, TOP3A, MDN1, MCM5, PKM, SAP18, DCTN6, MTOR, GTF2A2, GAPDH, TUBG1, PRPF38B, COQ4, NIFK, RPS27A, EIF3G, CRCP, CAPZB, COX17, ABCE1, RPAIN, SBNO1,
NOB1, ATP5ME, RPAP1, PSMD13, RNPC3, CSE1L, MRPL10, SRP54, ANAPC2, BRF1, HINFP, IPO9, LSM6, EIF3A, CHD4, ATP2A2, TBCD, SEM1, NAT10, ISY1, LRPPRC, BANF1, MRPS11, NDC80, RMP64,
DDX41, NUTF2, PAK1IP1, MED17, NUP205, NDUFB6, HNRNPH1, RPS12, SAP30BP, HARS2, DNAJC9, NVL, AFG2B, SSRP1, CHMP6, MCM6, MARS1, HAUS1, MRPS21, RPL17, RPS23, DHX33, IARS1, GINS1, EIF4A1,
PPAN, SMC3, MTG2, CSTF1, PPA2, RPL32, TRAIP, SNRNP35, TMA16, PRPF6, PSMD6, SLU7, RAD9A, NDUFB3, NHP2, CNIH4, ARMC7, SNRNP27, SMARCB1, NDUFS8, PSMD3, POLR3D, RPL37A, PCBP2, RPP40,
PMF1, TOMM22, PSMC3, KIN, RFT1, BMS1, RBBP6, POLR2K, COA6, KIF23, SF3B1, PSMC6, CENATAC, METTL17, TBCA, INCENP, DHX8, PYROXD1, POLR2G, ATP5F1D, AFG2A, CPSF2, RPS19, POLR1H, SNRNP70,
MRPL41, GTF2H4, MAGOH, SRP72, DHPS, EXOSC5, NRF1, GPN3, COPS3, UBE2I, SLC7A6OS, NPLOC4, URM1, PAM16, RFC5, PGS1, UBR4, IK, HSPE1, SNRPG, NDUFAB1, PPP1R8, ZCRB1, TONSL, NDUFA8,
PSMB1, LARS2, MIPEP, CYCS, EIF3B, NSMCE1, QARS1, HNRNPM, FCF1, MED6, RPL26, AARS2, TARS2, NUF2, RAE1, SEC61A1, PDCD2, INTS1, KANSL3, CHMP5, GTF2B, ELP1, SUGT1, TRAPPC4, TIMELESS,
PSMB2, RRS1, EIF3I, UBA2, SASS6, RPL35, RPN1, POLR1E, TLN1, UFM1, GFM1, NCKAP1, SYMPK, URI1, EEF1A1, SNAPC4, PRIM1, RPS18, CHAF1A, HMGCS1, GTF2E1, SENP6, MRPL12, PSMD1, UPF2,
JAZF1, MED22, MRPS6, ATP6V1G1, RNF4, AK6, COG3, ANKRD20A2P, MRPS12, FDXR, FIS1, SON, AURKA, RPP30, BORA, MED1, CUL1, COX7C, RPLP1, RRP1, BDP1, HAUS4, GRPEL1, EIF6, CHORDC1,
MRPL49, MCM4, GSPT1, MRPL20, MRPS14, SPCS2, RRN3, XRN2, GEMIN6, TBCC, NDUFA11, ALG1, SF3B2, PFDN1, MRPL18, SRFBP1, ITGAV, RNF168, EXOSC2, MRPL39, CDC42, DNM1L, BANP, PABPN1, INTS5,
WARS1, TICRR, VHL, DDX42, POLD1, SHQ1, MNAT1, POLR2C, VARS1, UTP20, RAD51, MCM3, SEH1L, NOL9, LSM4, WBP11, DOHH, COA7, EP400, CSTF3, ATP6V0B, RBBP5, PES1, KAT8, KCMF1,
RPL5, TXNL4B, ZNHIT3, SUPT5H, CHERP, TNPO3, POLRMT, TBL3, EBNA1BP2, PPP1R10, TWNK, TTI1, LARS1, EIF3D, NAPA, CTU2, RPA2, ZMAT5, MFN2, NXF1, QRSL1, POP7, SUPV3L1, HAUS6, BCS1L,
WNK1, DDX18, POLR2H, RPL7A, EIF5A, TAF1D, AAAS, RAD51D, NOC3L, HNRNPL, NDUFA2, CDC37, NDUFAF3, MRPS24, MRPL45, NDUFAF7, SARS2, WDHD1, DDX24, TAF5, CHMP7, HNRNPC, NLE1, ATP5MF, RPA3,
CTDP1, MFAP1, MED4, MRPL16, THOC3, SMN2, RPL38, AFG3L2, CPSF3, DARS1, CDC7, NDUFAF8, DDOST, EIF2B3, GPS1, TOMM40, DNM2, ANAPC15, RPL23A, CENPA, NSA2, SPCS3, TERF2, RPUSD4, CCT5,
RPS3A, CHCHD1, COX5B, RBM28, PREB, NDOR1, YKT6, MRPL13, RPTOR, RTF2, TXNRD1, MOCS3, NDUFB4, TRAPPC8, SOD1, GRWD1, MRPL53, CDCA5, EIF5, NSF, SUPT16H, RBM39, HSPD1, TFB2M, NDUFA10,
TTC4, RBM48, PCID2, PWP1, PSMD11, GNL2, NDC1, EXOSC10, PPP1R2, RPP25L, GBF1, UTP23, NDUFB9, NUP35, METTL3, ABCF1, MCM3AP, AQP7, PLRG1, ST20-MTHFS, NDUFB8, ATP5F1C, EXOSC9, XRCC3, TRAPPC11,
MRPL14, PRKAR1A, VARS2, TOMM20, RPF2, SART3, ALG14, NOP56, TOP1, PSMD2, MRPS25, AHCTF1, UTP3, RBBP4, CENPT, LSM3, RCC1L, NUP155, VRK1, ZNF207, RTTN, SMG6, KRI1, NRBP1, NDUFB10,
DDX23, ZCCHC9, COX4I1, ISCA2, EIF4E, PHB2, HSPE1-MOB4, KRABD5, WTAP, CCDC86, PRPF40A, AASDHPPT, PRELID3B, ATR, BOP1, EIF3E, STX5, POLA2, IPO13, NOL6, MPHOSPH10, ADAT2, SETD1A, ROMO1, FBXO5,
ANAPC1, PPRC1, NDUFA6, TPT1, TPR, VIRMA, RNMT, PCF11, GNB1L, RIOK1, INTS7, NUP160, CHMP4B, NOP14, GARS1, ZC3H8, GTF2E2, CCT8, EIF2B1, NUBP2, UFL1, NSMCE3, NAA25, PTPN11, CIAPIN1,
TAF7, MRPL4, WDR70, MEPCE, COQ2, NUP107, VPS51, HJURP, MRPS5, GLRX5, MRPL46, GTF2H1, PSMB7, RPS15, RPL7L1, EXOSC1, SYF2, FARSA, CEBPZ, ACTR6, PAXBP1, NACA, EIF4G1, MRPL17, OSTC,
SCFD1, ACTR2, ERCC2, WWTR1, THOC1, MIS18BP1, NUP88, MRPS35, DDX11, EEF1G, NDUFS2, H3C15, MED26, MRPL55, PTCD3, SNRPD3, ACTR8, MSTO1, MRPL23, NDUFAF1, FARS2, TARDBP, KTI12, PSMG3, RANGAP1,
RPL15, SRSF1, GNL3, MRPL28, CCNH, GALP, SNF8, NUP62, TSEN54, PPP1R11, UFD1, TIMM44, PSMC1, IBA57, BARD1, U2SURP, NUBP1, ATP5F1E, ATF4, TMEM258, PFN1, BRD4, PCBP1, CENPH, RBBP8,
POLR3F, CDC6, TRUB2, SRSF11, UBC, LSG1, GJA3, NDUFB2, THG1L, MRPS16, SACM1L, H2AX, MYH9, TSEN2, SMC4, RBM19, CENPP, NCAPD2, COPS8, IPO11, TSPYL5, RBM17, INTS4, WDR3, XRCC5,
H2BC11, ERCC3, DMAP1, SRF, RPS21, PTPMT1, UQCRFS1, TUBE1, UTP18, ARCN1, EXOSC7, AKIRIN2, ZC3H18, PRPF3, YEATS4, UQCRC1, SRRM1, TFAM, POLR2F, GRSF1, UBA52, TIMM9, RNPS1, EIF3H, GINS3,
MIS12, NRDE2, TRAPPC5, IPO7, TTK, CRKL, EIF2B5, GTF2F2, MRPS18B, EFL1, ELP2, CACTIN, CLTC, RBMXL1, NUP98, ATP5F1A, RPS2, RAD51C, NOL12, DIS3, FAM25G, RPL36, NCAPH, HSPA14, SMG5,
HMGN2, RMI1, RPL6, COX15, NAA15, RPS24, SRSF10, TTI2, FNTA, AAMP, EIF2B4, MRPL34, ATP5PO, NUDC, MYBBP1A, MRPL2, SKP1, VPS28, UQCRH, CUL2, POLG, STRAP, COPE, ACTB, TELO2,
NDUFV2, TAF1B, TFB1M, MRPL27, PI4KA, SART1, CCT6A, UPF1, SRP9, UBA3, RGPD6, PSMC2, NELFA, FAM86B1, PAF1, UBA5, KDSR, DCTN3, SPDL1, HDAC3, UQCRB, ILF3, ZNF559, MRPS10, DSN1,
TUBGCP3, SMC5, MRPS18A, ELAC2, NDUFC1, TEAD1, DHX36, CPSF6, IFITM3, WDR33, DHX16, SRP19, SGO1, EIF4G2, POLR3C, PTCD1, STARD7, UTP25, PTK2, SSBP1, POP1, PNPT1, ALYREF, PPIL2, COPZ1,
ATP5MG, LTV1, EXOC3, RPS7, CCAR1, PDCD5, TUBGCP4, TSEN34, SUMO2, MED18, SMG1, SF3A3, CCNB1, COPS4, PGAM1, RAB6A, POTEG, NDUFS7, MRM2, MAU2, RAC1, NUMA1, HSCB, VPS13D, ATP1A1,
MRPS22, BRCA2, NOLC1, NFYC, CCDC59, ILK, HAUS3, TEN1, ZSCAN20, RNF8, NDUFB7, HSD17B12, COX5A, TPX2, GATB, MRE11, MED7, GTF3C3, MRPS28, SLC35B1, MRPL38, ILF2, NCAPD3, INTS8, EIF3F,
COX6C, SMARCE1, TMED7, SMC6, NUCLEOLIN, EIF4B, AQR, GTF3C5, RARS1, POLG2, PET117, EXOSC3, SSB, TP53RK, UQCRQ, TTC1, PYURF, ATP5PB, RPP38, NSMCE4A, GMNN, OR5K2, TAF8, RPP14, RPS27,
DDX27, RPS5, ACTR10, PITRM1, MRPS27, CCNK, HMGCR, CWF19L2, ATP5F1B, SLC25A26, MRPS2, CNOT1, MAD2L1, TIPIN, TCOF1, CFL1, WDR46, RAD17, AGAP6, DDX39B, DCTN4, ACSL3, SMNDC1, CDC40, TMED8,
MVK, NDUFAF4, MRPS7, METTL1, UBE2C, GTF3C4, GTF3C1, MED28, SUGP1, ESS2, MTERF4, SURF6, PHAX, C3orf38, RIOK2, GFER, TRMT5, NOL11, POC1A, CMPK1, MRPS26, OPA1, MRPL50, GTF3C2, PRRC2A,
SKA3, ARPC4, CMTR1, GTF2H2C, MTG1, GET1, TRMT10C, EXT2, PFDN5, NDUFA9, DNLZ, IYD, PSMC4, FAF2, MRPS9, MZT1, XRCC2, LEMD2, FXN, DIDO1, PSTK, AGAP5, ANAPC13, COG4, PNKP,
NUP214, RTRAF, SCAF4, PDE12, TSG101, CDK11A, RFC4, SLC25A3, PSMD8, TUBB8, ARFRP1, NOP9, RPAP2, YEATS2, RPE, NUP54, GTPBP8, MRPS31, ATP6V1E1, H2BC14, SRCAP, FTSJ3, GMPPB, HAMP, ZNF254,
RPL28, MTRF1L, TRMT61A, SPRTN, TAF10, NOP53, HECTD1, DDX20, C1QBP, YBX1, UBE2L3, RPL34, GGTLC2, PPME1, MRPL3, MCMBP, DNAJA3, PPARGC1B, CARS2, LSM11, DDX6, SAP130, SDAD1, ATRIP, RPUSD3,
CTR9, PRPF4, HNRNPU, TAF2, CENPE, CRLS1, EXOC1, COX6B1, POLR1F, TIMMDC1, ESF1, MRPL35, MRPL37, MAP2K7, ZNG1B, MVD, OTOP1, TOPBP1, GET3, TFDP1, SF3B6, NSUN4, KCTD10, MRPL32, DAP3,
ANAPC5, SLC39A5, RPN2, MRPS18C, DDX59, USPL1, GAR1, H2AC13, CCDC174, PPIH, MRPL54, TUBGCP5, STN1, DARS2, PPY, KLC2, NGDN, DDX51, TUBA1C, FIP1L1, NUCB1, H2BC13, TMX2, SPTSSA, UBAP1,
CFDP1, MRPL36, CDC73, C9orf78, PPIE, PDAP1, UNC50, KRTAP5-7, EMC3, DNAAF10, OXSM, PSMD12, FASTKD5, MRPL40, NOL8, THOC5, GATC, CBLL1, NAF1, GEMIN7, MRPL24, EEF2KMT, AHCY, CENPC, NSMCE2,
EIF3M, TMEM242, GOSR2, RPL30, FERMT2, POLR3E, GTPBP10, PYM1, WDR7, TICAM2, HYPK, DMAC1, SRP68, VMA12, BUB1, EWSR1, NSL1, TEDC2, WDR4, FOXRED1, EIF5B, DNAJC8, SMARCA5, IFITM2, MRPL22,
YRDC, PALB2, ARRB1, GLI1, GOLGA6A, NDUFS3, MED9, CEP131, NCAPH2, AP2S1, ATP6V1H, NR2C2AP, CHMP3, SLC35B2, CWC27, INTS14, ARF4, WBP1L, NDE1, MRPL9, VEZT, KANSL1, RBM33, ARID1A, NOC2L,
NAA20, RHOA, SNIP1, COPS2, UTP11, LSM5, ARGLU1, POLD2, ING3, MRM3, NCAPG2, STRN, KDM8, SRPRB, RBM42, ZNF492, RIC1, SEPSECS, MED10, MRPL47, SIN3A, MAT2A, RPSA, ERAL1, STX18,
COQ5, SKIC8, NOL7, SEC61G, SRRT, NUP153, PNN, TIMM23, SNRPA, TIMM13, GEMIN4, HAUS8, DHX38, NBEAL1, ELOC, TAF1A, FAM32A, CTC1, CDC26, H2BC4, PDCD7, OR2T3, ENO1, GFM2, DCTN2,
ATP6V1D, ORC5, SFSWAP, LURAP1L, CTU1, ACTR5, HBS1L, ZWINT, RPF1, EMC7, HSPA8, OST4, H2AC12, PPP1CB, BAP1, LSM10, VPS4A, ALG1L1P, TOE1, VPS72, EDC4, GPX4, OR1J1, STIL, LIN9,
TPRKB, CSNK1A1, CNN2, KAT5, LCE1C, GTF2A1, TSFM, YJU2B, LENG8, COG2, RPAP3, OR1D2, METAP2, YTHDC1, DDIT3, SDC1, CTDNEP1, CUL3, FGF10, MTERF3, DDX28, ICE1, SEC16A, KLHL11, TPI1,
TEX10, RNASEH2C, SOCS3, RBAK-RBAKDN, H2AC20, TBP, GTF2H2, OR1E2, WHAMM, NUBPL, ATP6V0D1, AATF, REV3L, NDUFV1, DOLK, DR1, TUBGCP6, NDUFA5, COA5, TOMM70, NFYB, MRPL1, ZBTB7A, C19orf53, FMC1-LUC7L2,
DDX19A, AIP, BRK1, TRIR, SPDYE1, LRRC37B, AP2M1, KRTAP4-2, C1QTNF4, ORC3, SPATA31A6, PSME1, RTEL1, RBM4, LINC03124, GTF2H3, CFAP20, COG1, DLG5, TGS1, NPAT, LIN52, ACAD9, NUP58, LCMT1,
MED31, RPL17-C18orf32, MRPS17, PIK3C3, NOPCHAP1, CEP43, CDK2, CPAP, TNFAIP2, HGS, ACIN1, RPL41, CAB39, SDHAF2, PSD4, OR7D4, XYLT2, SPTLC1, CNOT2, ISG20L2, BCCIP, PRDM10, H3-3A, KPNA2, BRD2,
DENR, NDUFB5, PLA2G10, BTF3, CHGA, ELL, RRP15, COQ7, DDX21, BRCA1, XPO5, VPS41, PPM1E, GLE1, NOM1, EPN3, TUBD1, LRRC37A3, INS, RTF1, POLR1G, CEP152, EXOC4, COX18, SEC61B,
MED21, H2BC6, UBE2D3, SYT1, CACNB3, SNUPN, NARS2, URB2, DIMT1, MRPL48, PFDN4, ARFGEF1, PDSS2, COG8, TIMCC, MRPL44, CHLSN, EXOC5, INO80, SOD2, ZNG1E, NOA1, PPIL1, NEMF, SDHD,
PDCL, SMUG1, TIMM22, RPS10, PTPN23, FOXM1, RRP36, BCLAF1, NBPF3, PLEKHG3, MLST8, DHX9, MYO1H, MOG, TUBA1B, TMEM184A, SAMM50, INTS2, RPL13A, ODR4, WDR25, TBC1D3B, MRPS15, YAE1, SLC38A7,
MRPL51, SERBP1, UFSP2, AURKAIP1, ZFP90, IDI2, SLC35G6, EMC1, CEP192, KRT10, MDC1, HECTD2, EIF1, TNNT2, VMA22, COX11, ARHGAP9, SEPHS1, FNBP4, UBIAD1, SMG7, ORC4, PRKRIP1, PISD, SSBP3,
ZFC3H1, PSMG2, NOTCH2NLA, RRP7A, CEP68, YY1, RPL36AL, CYFIP1, ELP4, UTP6, FOXD4L6, SEC63, TTF2, BTF3L4, ADAT3, NUDCD3, ACTR3, LIN54, NPM1, PPAN-P2RY11, NKAPD1, ATL2, ZNF574, MRPS34, THAP12,
DPY19L2, ZNF382, ZNF442, RBM18, UQCR10, COX16, ZNF236, SHOC2, CNEP1R1, ANAPC10, SRPRA, OSBP, ZNF468, ZNF24, USP8, OXA1L, SETDB1, POMP, ZNF763, PRPF39, HCRTR1, GOLGA8R, MRPL30, MRPS30, SKP2,
CBX1, LARP1, TBCE, PARS2, NOS1AP, ZNF317, TFIP11, ITGB7, TMSB10, WBP1, TMED2, CTBP2, PTBP1, VMP1, RFFL, CCDC137, DSCR4, DDX19B, ETFB, ZC3H13, COX10, TPP2, OR7A17, MYADM, MTO1,
GADD45GIP1, OR10C1, ATXN7L3, SETD2, LTB4R2, ZBTB35, OR7A10, SRSF6, SLC25A19, DPH6, RSRC2, TRIT1, RTN4IP1, DPPA5, SCO2, WARS2, EEFSEC, RNF14, XRN1, SLC31A1, C1D, CEP135, RANBP2, UBXN4, EXT1,
NELFE, MED27, ORC1, CTNNBL1, PSMG1, POU5F1B, TRIM49C, BPTF, COX19, BCAR1, TSLIG1, YME1L1, SLC9B1, ZBTB17, CBLN1, DICER1, CENPS, ZFP69B, GOLGA8K, NDUFA3, THAP11, TMEM82, MINDY2, ZNG1C, CHTF8,
HEMK2, PNISR, KNL1, POP4, JTB, KCNC3, COX20, HSP90B1, EIF5AL1, SNRNP40, CFD, PGPEP1, GIGYF2, ZBTB39, PGD, ACTR1B, SERF2, TIMM29, NPIPA1, ASF1B, NELFCD, GSDMA, HIRA, PRKAR2A, CEP295,
ZNF676, HUS1, CMKLR1, RHEB, MYBL2, PCNT, SET, TSC22D2, TM9SF2, MED20, CADM4, RNF20, ZNHIT6, CNPY2, INTS10, PC, SPDYE2, RNF40, ZNHIT1, RBM34, NFKBIE, YAP1, STXBP1, ANKRD11, DNMT1,
SNRNP48, DDX46, LIMS1, PRPF18, CAMLG, OLFML3, ATP6V1C1, MED19, VCL, ELOF1, PCDH1, LAMTOR4, ANKRD49, EXOC2, PLEKHN1, MRPL19, RNF41, PPP6C, RICTOR, INTS13, MT1G, DRAP1, RBX1, LTBP3, USP35,
EDAR, ISCA1, ATXN10, NPEPPS, ALDH18A1, DNAJB12, RBFA, USP10, MRPL52, ARPC2, ARID3A, TEFM, REV1, CSK, LCN10, RANBP1, OR8D1, PABPN1L, SYT15, ZNF511, POGZ, SERINC4, NAA35, DCLRE1B, CYP4F11,
CPOX, ATP5PF, RARRES2, SMR3B, USP39, WSCD2, TGFB1I1, SH3PXD2A, ECSIT, PET100, TAF12, GRAMD1A, 729574, ZNF407, ASH2L, DPF2, IPO5, FRG2, EGLN2, DXO, ARPC3, OR11H1, OR2M3, IFT70A, COIL,
PPIA, SEC62, CRIPTO, OR4S1, PRCC, C20orf96, ATP5PD, KRT6A, RAB18, ACACA, ITGB5, RCOR1, USH1G, GOLGA6L6, STON1-GTF2A1L, ASB4, GYS1, TSLIG3B, CDK6, HLA-C, NUMBL, OVOL2, LSP1, PRR5-ARHGAP8, OGFOD1,
CENPU, SEPHS2, DLG1, SMARCC1, XRCC1, RRP9, PRKRA, ZW10, SLC7A8, HMGA1, H2BC3, RFC1, VPS52, PDPK1, SCRN2, KPNA6, ANKRD36, CCDC43, CWC25, KANSL2, SCAF1, MT2A, E4F1, TSPAN31, NUP188,
TPBGL, ANKS6, ELAVL1, GCN1, TRMT6, THOC6, WRAP53, ACHE, CCT7, DDN, NMT1, SLC25A28, ZNF217, DCTN1, PTPA, MTA2, MCAT, ERICH6B, MCRS1, SLC25A10, RPS19BP1, FOXL2, OR4E2, KDM2A, BNIP1,
ABT1, CSDE1, DPH1, GTF2F1, GNAQ, TM7SF2, EEF1B2, CDH5, DRG1, ATP5MGL, RAD52, RGP1, KRTAP5-9, INTS12, ATOH1, EXOC7, STRIP1, MTRNR2L1, NUFIP1, MATR3, ZNF622, ZMYND8, RNF123, YTHDF2, COQ6,
DUSP28, TCERG1, CHTF18, MTCH2, UPF3A, ZDHHC16, TRIP6, BTBD9, TNNT1, RPL29, MAX, UQCC2, TUFM, GEMIN2, CENPO, SMPD3, DNAJC11, CXCL14, SARNP, CYS1, LIN37, VPS18, SLX9, CAP1
